Organism: Homo sapiens
Source: Enrichr library LINCS L1000 Chem Pert
Set type: genes differentially expressed after treatment with a drug or compound
Resource: https://clue.io/

Up-regulated or higher (49):
ABCA1 ABCA4 ABCC6 ACO2 ACTL7A ADAM11 ADRB3 ADSL AMDHD2 APBB2 ARID5B BAG4 BIRC2 CALU CAPN10 CBLL1 CCKAR CD40 CLEC4A CRBN CYP1A2 DCUN1D4 EPS15 ESR1 FLJ42627
GPER1 HADHA HIGD2A HK1 HNF4A HSPG2 IL6ST INVS ISL1 LOXL1 MAP2K5 NPHP4 NUDT7 PROS1 PTK2B RHOV RNF34 SMNDC1 SPAG7 TLCD3A ULK2 USP14 XPNPEP1 ZXDB

Down-regulated or lower (37):
AGXT, CEP135, ME2, GOLGB1, POLR1HASP, CDC40, B4GALT7, ZNF148, BPESC1, CREBL2, PRLH, LINC01565, CDK2, BRD3OS, PNKP, ZNF355P, NAXD, KCTD14, ZNF839, ZP2, PIN1P1, DYRK1B, LEPR, INPP1, APOE,
PIGF, BAX, ALDH3A2, GABBR1, MNAT1, ZNF84, NOS2, NALF2, PSMA2, SRCAP, IGFBP1, PIGB

Gene set: CPC014 MCF7 6H-BRD-K91701654-10.0
